Organism: Homo sapiens
Source: Enrichr library LINCS L1000 Chem Pert
Set type: genes differentially expressed after treatment with a drug or compound
Resource: https://clue.io/

Up-regulated or higher (34):
- ADRA1A (adrenoceptor alpha 1A)
- AK2 (adenylate kinase 2)
- APOC1 (apolipoprotein C1)
- ATP6V0E1 (ATPase H+ transporting V0 subunit e1)
- BEX4 (brain expressed X-linked 4)
- CLN5 (CLN5 lysosomal BMP synthase)
- DPF2 (double PHD fingers 2)
- DTNA (dystrobrevin alpha)
- EDEM1 (ER degradation enhancing alpha-mannosidase like protein 1)
- EHD2 (EH domain containing 2)
- FERMT2 (FERM domain containing kindlin 2)
- HSPG2 (heparan sulfate proteoglycan 2)
- HUNK (hormonally up-regulated Neu-associated kinase)
- HUS1 (HUS1 checkpoint clamp component)
- IFNGR1 (interferon gamma receptor 1)
- IL16 (interleukin 16)
- IL6ST (interleukin 6 cytokine family signal transducer)
- INHBE (inhibin subunit beta E)
- ITCH (itchy E3 ubiquitin protein ligase)
- ITPR1 (inositol 1,4,5-trisphosphate receptor type 1)
- KCNJ12 (potassium inwardly rectifying channel subfamily J member 12)
- KIAA0509
- LGR5 (leucine rich repeat containing G protein-coupled receptor 5)
- MSH6 (mutS homolog 6)
- MT1G (metallothionein 1G)
- NOX1 (NADPH oxidase 1)
- PATJ (PATJ crumbs cell polarity complex component)
- PMM2 (phosphomannomutase 2)
- POU3F2 (POU class 3 homeobox 2)
- PPP1R14B (protein phosphatase 1 regulatory inhibitor subunit 14B)
- PPP2R5D (protein phosphatase 2 regulatory subunit B'delta)
- TBC1D1 (TBC1 domain family member 1)
- TLE6 (TLE family member 6, subcortical maternal complex member)
- XK (X-linked Kx blood group antigen, Kell and VPS13A binding protein)

Down-regulated or lower (24):
DOK4, OLFML2B, ASGR2, CD33, ATP2A3, CNTNAP1, IGFBP1, ASPH, ICAM3, IFNA2, EHMT1, BMP2K, CAPRIN2, APBB2, CIB2, BHLHE40, ASH1L, CCL5, ADCY2, FOXO3, QTGAL, NTRK2, APOOL, ATP6V0A2

Gene set: CPC015 ASC 24H-clobetasol propionate-10.0
